Folic acid_NCI-H596
Homo sapiens, Harmonizome dataset Tahoe Therapeutics Tahoe 100M Perturbation Atlas

Folic acid perturbation in NCI-H596 cell line (Tahoe Therapeutics)

Set type: drug perturbation
Association: gene-drug perturbation associations by differential expression of gene following drug perturbation
Measurement: gene expression by RNA-seq

Increased expression (79):
- INHBA (inhibin subunit beta A)
- IGF2 (insulin like growth factor 2)
- PDE4D (phosphodiesterase 4D)
- EXT1 (exostosin glycosyltransferase 1)
- SERPINE1 (serpin family E member 1)
- RORA (RAR related orphan receptor A)
- CDH11 (cadherin 11)
- GBE1 (1,4-alpha-glucan branching enzyme 1)
- PLOD2 (procollagen-lysine,2-oxoglutarate 5-dioxygenase 2)
- NALF1 (NALCN channel auxiliary factor 1)
- CDH13 (cadherin 13)
- DST (dystonin)
- SAMD4A (sterile alpha motif domain containing 4A)
- PSD3 (pleckstrin and Sec7 domain containing 3)
- ERRFI1 (ERBB receptor feedback inhibitor 1)
- FLNB (filamin B)
- PUM2 (pumilio RNA binding family member 2)
- PDE10A (phosphodiesterase 10A)
- CLTC (clathrin heavy chain)
- HIVEP2 (HIVEP zinc finger 2)
- PALLD (palladin, cytoskeletal associated protein)
- YAP1 (Yes1 associated transcriptional regulator)
- CD55 (CD55 molecule (Cromer blood group))
- PCCA (propionyl-CoA carboxylase subunit alpha)
- MAML3 (mastermind like transcriptional coactivator 3)
- STC1 (stanniocalcin 1)
- DSPP (dentin sialophosphoprotein)
- PTGES3 (prostaglandin E synthase 3)
- NLGN1 (neuroligin 1)
- SLC5A3 (solute carrier family 5 member 3)
- KMT2C (lysine methyltransferase 2C)
- ROBO1 (roundabout guidance receptor 1)
- EGR1 (early growth response 1)
- RAP1B (RAP1B, member of RAS oncogene family)
- ERC1 (ELKS/RAB6-interacting/CAST family member 1)
- RUNX1 (RUNX family transcription factor 1)
- CELF1 (CUGBP Elav-like family member 1)
- CAMK1D (calcium/calmodulin dependent protein kinase ID)
- HSP90AA1 (heat shock protein 90 alpha family class A member 1)
- VCL (vinculin)
- KDM3A (lysine demethylase 3A)
- PTK2 (protein tyrosine kinase 2)
- SLC2A3 (solute carrier family 2 member 3)
- FRMD4A (FERM domain containing 4A)
- GNPDA1 (glucosamine-6-phosphate deaminase 1)
- ALCAM (activated leukocyte cell adhesion molecule)
- ERO1A (endoplasmic reticulum oxidoreductase 1 alpha)
- BRIP1 (BRCA1 interacting DNA helicase 1)
- PLAUR (plasminogen activator, urokinase receptor)
- PTPRG (protein tyrosine phosphatase receptor type G)
- TENT5A (terminal nucleotidyltransferase 5A)
- HERC4 (HECT and RLD domain containing E3 ubiquitin protein ligase 4)
- ATP2A2 (ATPase sarcoplasmic/endoplasmic reticulum Ca2+ transporting 2)
- ASPH (aspartate beta-hydroxylase)
- BRD2 (bromodomain containing 2)
- PRRC2C (proline rich coiled-coil 2C)
- SEMA3A (semaphorin 3A)
- INTS6 (integrator complex subunit 6)
- ZBTB20 (zinc finger and BTB domain containing 20)
- NAMPT (nicotinamide phosphoribosyltransferase)
- MARCHF6 (membrane associated ring-CH-type finger 6)
- ITGA2 (integrin subunit alpha 2)
- PDLIM5 (PDZ and LIM domain 5)
- KMT2E (lysine methyltransferase 2E (inactive))
- WAC (WW domain containing adaptor with coiled-coil)
- ITGAV (integrin subunit alpha V)
- IQGAP1 (IQ motif containing GTPase activating protein 1)
- PCBP3 (poly(rC) binding protein 3)
- ZC3HAV1 (zinc finger CCCH-type containing, antiviral 1)
- EIF1 (eukaryotic translation initiation factor 1)
- GPC6 (glypican 6)
- SCD (stearoyl-CoA desaturase)
- NFKBIZ (NFKB inhibitor zeta)
- RAD51B (RAD51 paralog B)
- AK1 (adenylate kinase 1)
- EFNA5 (ephrin A5)
- LDHA (lactate dehydrogenase A)
- AHNAK (AHNAK nucleoprotein)
- GSE1 (Gse1 coiled-coil protein)

Decreased expression (61):
PTMA TMSB10 EGFR GAPDH HNRNPA2B1 ARID2 RBPJ LPP AKAP12 MT2A RPS6 ANXA2 THSD4 RPL23 DSCAM UBC VIM LMO7 SMYD3 HSP90B1 MMAB FMNL2 HSPA5 RPS27A COL6A3
FN1 MYO10 FNDC3B IMMP2L ACTN4 ENO1 JMJD1C SMAD3 RPS3 IGF1R CCNI PARD3 PRKCA RPS12 RLF ITGB1 IGFBP3 CD44 NUP58 RTN4 GOLGB1 MAP4K4 HMGA2 MYO1E PGK1
ZNF292 TPT1 MED13L PRELID2 ANKRD11 PABPC1 NDRG1 PKM KANSL1 TRIO HSP90AB1
